Doxorubicin-4 mg/kg in Saline-Rat-Heart-14d
Rattus norvegicus, Enrichr library DrugMatrix

Set type: genes differentially expressed in rat or human cells and tissues after a compound
Resource: https://ntp.niehs.nih.gov/drugmatrix/

Up-regulated or higher (278):
Abcf1, Acaa2, Acta1, Actn2, Adamtsl4, Adora3, Adprhl1, Agrn, Akr1a1, Alox15, Alpk3, Ankmy2, Anp32e, Anxa5, Ap2m1, Apoo, Arid2, Asic3, Atp1b1, Atp5pb, Baat, Bach1, Baiap2, Bcap31, Bri3,
C17h6orf62-ps1, C1h11orf58, C1qbp, Calm2, Calm3, Casq1, Casq2, Cav1, Ccn2, Cd36, Cdc42, Cdkn1a, Cep85, Cfl1, Cidea, Clcn1, Clic2, Clu, Coa5, Col4a1, Col5a1, Col6a1, Copa, Coq10a, Cox18,
Cpd, Cpt1a, Csde1, Cxxc5, Dab2ip, Dcn, Ddc, Ddx24, Ddx6, Dek, Dennd2b, Dennd5a, Dlat, Dlc1, Doc2g, Dpp7, Dsp, Dusp3, Dusp7, Echdc2, Efnb3, Egln3, Ehd4, Eif4g2, Eln,
Emc3, Entrep1, Ets1, Fam111a, Fhl1, Fkbp1a, Flna, Folr1, Fth1, Gabarap, Gadd45a, Gda, Gnao1, Golga7, Got2, Gpc1, Gpnmb, Gpr21, Gypc, Hadh, Hectd1, Hfe, Hipk1, Hipk2, Hmga2,
Hmgb2, Hmgn1, Hnrnpm, Hprt1, Hspb6, Id1, Immt, Inpp5a, Irx4, Itga7, Itm2c, Ivns1abp, Kank1, Kansl2, Kcna2, Klc1, Klhl41, Lamp1, Laptm4b, Ldb3, Ldha, Ldhal1, Ldhb, Lix1l, Lmcd1,
LOC100125365, LOC685548, Lrp1, Lrrfip1, Lrrfip2, Lsm14a, Ltbp4, Lum, Map1a, Marchf6, Mdh2, Mfge8, Mgp, Mmp2, Mrfap1, Mrpl15, Mrpl17, Mrps5, Myadm, Mybpc3, Myh9, Mylk3, Myo9b, Ndufaf8, Ndufs7,
Nedd4, Nek7, Nexn, Nf1, Nnt, Notch1, Nrbp2, Numa1, Obscn, P4hb, Pabir1, Pacsin2, Pacsin3, Pcolce, Pdk4, Pdlim1, Pdlim3, Pdlim5, Penk, Perp, Pex5, Pgam1, Pgk1, Phlda3, Phldb1,
Pip4p2, Pitpnb, Pkig, Plcg1, Plec, Plxnb1, Pnpla2, Pola2, Ppfibp1, Ppp1r18, Ppp2r1b, Prc1, Prdx2, Psmc1, Psmd12, Psmd2, Psme1, Psmg1, Ptp4a3, Pts, Pttg1ip, Puf60, Pyroxd2, Rack1, Rad23b,
Ramp2, Rapgef5, Rbbp7, Rere, Retsat, RGD1561181, Rheb, Rhot1, Rnf10, Rpl10, Rps3a, Rps8, Rtl8a, Rtn1, Rtn4, Rufy1, S100a4, Sdhb, Sdhd, Sec31a, Sesn1, Sh3bgr, Shank3, Siral2, Slain2,
Slc25a4, Slc4a3, Snw1, Snx3, Sorbs1, Sorbs2, Sox18, Sparc, Sparcl1, Sptbn1, Srsf5, Stard7, Stat3, Stmn1, Stmp1, Sumo3, Tceal9, Tcf4, Tcp1, Tgm2, Thada, Timm17a, Tln1, Tmcc2, Tnfsf12,
Tns1, Tpm4, Tprg1l, Tpsb2, Tpt1, Trak2, Trim28, Trim63, Triobp, Ttn, Tuba1b, Tubb4b, Txnip, Ubqln4, Ucp2, Usp28, Vdac3, Vim, Vwf, Wbp2, Wnk1, Xirp1, Xpo1, Ypel3, Ywhah,
Zeb1, Zfp219, Zfx

Down-regulated or lower (321):
Abtb2, Acadm, Acads, Acadvl, Acat1, Ackr3, Acot13, Acsl1, Acss2, Actr10, Acy1, Adamts1, Afg3l2, Auh, Akr1b1, Alas1, Alkbh3, Anapc11, Aqp7, Araf, Arl6ip5, Arl8b, Atp5f1a, Atp5f1c, Atp5f1d,
Atp5mc1, Atp5mc3, Atp5mf, Atp5po, Atp6v0e2, Babam2, Bag2, Bag3, Bckdk, Bmal1, Bola3, Bsg, Btbd1, Bud31, C1h19orf12, Camk1, Card19, Cavin2, Cavin3, Ccl6, Ccng1, Cd1d1, Cd74, Chchd3, Chordc1,
Chpt1, Chst10, Ckm, Clpx, Cmbl, Cog2, Cops2, Cops4, Cops6, Cops9, Coq3, Cox10, Cox14, Cox7a2l, Cox7b, Cox8b, Cpt1b, Crat, Cryab, Cs, Cstb, Cyb5a, Cyb5b, Cycs, Dcxr,
Ddi2, Ddit4l, Decr1, Depp1, Dhrs11, Dhrs7c, Dlg1, Dnaja2, Dnajc15, Dnlz, Dynll2, Echs1, Eef1b2, Eif4a1, Eif4e, Eif5, Esd, Etfb, Fabp4, Fahd2a, Fbxw11, Fhl2, Fitm1, Fitm2, Fmc1,
Fundc1, Gars1, Gja1, Grn, Grpel1, Gspt1, H2az2, Hacd1, Hddc3, Hdip1, Hhatl, Hibadh, Hikeshi, Hopx, Hrc, Hspa4, Hspa5, Hspa8, Hspe1, Htra3, Ibsp, Idh3a, Igfbp5, Iqsec2, Irf7,
Isca1, Isg20l1, Isoc2b, Kgd4, Klhl8, Kmt2b, Kpna3, Krcc1, Lage3, Lamtor4, LOC100910973, LOC120101643, LOC690109, Lsm5, Ltap1, Macrod1, Maf1, Mavs, Mccc1, Mcee, Mcrip2, Me3, Memo1, Mfn2, Mgat3,
Mpc1, Mrpl16, Mrpl27, Mrpl28, Mrpl3, Mrpl4, Mrpl41, Mrpl42, Mrpl53, Mrps15, Mrps16, Mrps23, Mrps28, Mrps35, Mrps7, Mtch2, Mtx2, Mxd4, Myl3, Nap1l4, Ndufa10l1, Ndufa3, Ndufa5, Ndufaf7, Ndufb10,
Ndufb11, Ndufb5, Ndufb7, Ndufv2, Nlgn2, Nop10, Nrep, Oip5-as1, Park7, Pcsk6, Pcsk7, Pdcd6, Pdcd6ip, Pdk1, Pdlim4, Pfdn5, Phb2, Phpt1, Pla2g5, Plekhf1, Plpp3, Plpp7, Pop5, Popdc2, Ppa1,
Ppargc1a, Ppp1r3c, Prpf39, Prph, Prr14, Psma4, Psma5, Psmb3, Psmb4, Psmb7, Psme2, Ptgis, Ptgr2, Pxmp2, Pxmp4, Rab28, Rab6a, Ran, Rangrf, Rbis, Rcan2, Rexo2, Rgs5, Rnase4, Rnasek,
Rnf7, Rnpep, Rpl10a, Rpl12, Rpl23, Rpl32, Rpl35a, Rpl6, Rps11, Rps15, Rps17, Rps20, Rps6, RT1-Da, Rxrg, Samm50, Schip1, Scoc, Scp2, Sdcbp, Selenof, Selenow, Serf2, Sert1, Sgcb,
Slc35f5, Slc38a2, Slc4a1ap, Smad5, Smap2, Smim3, Smim7, Snrnp27, Sod2, Spink8, Spop, Src, St3gal6, Stau2, Sts, Suclg1, Sypl1, Tbca, Tfam, Tfg, Tfrc, Tigar, Timm10, Timm8a1, Timp2,
Timp4, Tle5, Tmem11, Tmem134, Tmem147, Tmem14c, Tmem256, Tmem38a, Tmem41a, Tmem65, Tmem82, Tmlhe, Tnni3, Tnni3k, Tob2, Tomm20, Tomm22, Tpd52l1, Tpm1, Trap1, Trappc2, Trex1, Tspan3, Ttc1, Ttc7b,
Txlnb, Uba3, Ube2b, Ube2g1, Ube2j2, Ubl3, Ubqln1, Grp, Ugp2, Uqcc2, Uqcrc2, Uqcrh, Urm1, Use1, Vmp1, Vps51, Washc3, Wdr18, Zc3h15-ps3, Zdhhc4, Zfand6
